Organism: Homo sapiens
Source: Enrichr library LINCS L1000 Chem Pert
Set type: genes differentially expressed after treatment with a drug or compound
Resource: https://clue.io/

Up-regulated or higher (32):
CYB5B, MMP7, RBP1, ERAP2, PLCB4, ABCC3, SORD, FABP7, TSC22D3, CEACAM6, RARRES2, DEPTOR, C7, MOXD1, ANXA4, TFF3, LY75, IDO1, CXCL5, AGT, GPX3, ASPN, EIF1AY, AGR2, RAMP1,
TSPAN13, CLDN10, SEL1L3, NOTCH1, HSPA6, TMEM47, CXCR4

Down-regulated or lower (60):
ADRB2, BHLHE40, CBLB, CD36, COL4A5, CSTA, CTSG, CXCL2, DLC1, DUSP14, DUSP6, FASTKD5, GADD45B, GAPDH, HES1, HMGA2, HMOX1, ICAM1, IER2, IER3, JUNB, KLF10, KLHL9, KRT14, KRT6B,
LMNA, LYPD3, MAFB, MAFF, MAPK6, MARCKS, MAT2A, MCL1, MIR22HG, MPO, MYC, NFIL3, NFKBIA, NRIP1, PDE4B, PDZK1IP1, PFKFB3, POLE2, PTX3, S100A7, SDC4, SERPINB2, SGK1, SLC2A3, SMAD7,
TACSTD2, TIPARP, TLR4, TM4SF1, TNFAIP3, TUBB2A, ZC3H12A, ZFP36, ZFP36L1, ZFP36L2

Gene set: LJP006 HME1 3H-A443654-10
